CNIH1
Homo sapiens, CM4AI KOLF21J CRISPRi Gene Perturbation Atlas, Harmonizome

Up-regulated genes (235):
MRPL20, ARHGAP27, DZANK1, OR13A1, FOXD1, SLC36A3, ATOH7, ASCL2, NOP16, VWA3B, MAP3K19, TMEM72, PLIN1, HDC, ZNF471, PRM1, PRR35, ESAM, FGR, SLC16A13, LSP1, EFCC1, PEX10, IHO1, HAO1,
SPEF2, PABPC4, GPR6, GSG1L, CAPN9, SPAG8, ASB17, ACAN, INKA2, NR2F2, MAGEA12, ZNF503, KLK15, MTIF2, UCP3, OSR2, C2orf66, PDK4, CD93, MEOX1, PIK3R6, PROZ, FIBP, ATP6V1C1, TLE4,
LOXL4, STRC, PAX5, HIF1A, GABRA1, IDH3B, FOXG1, GOLGA7B, SDHAF4, PVRIG, SRGN, SLC45A2, FAM91A1, BICC1, CORO6, PAX8, TG, PLA2G4B, SULT2A1, ZKSCAN3, ETFDH, ADPRHL1, ABHD1, ARMS2, CDC20B,
SMPD1, BCL2L12, SCG2, SMIM41, PDZD9, TENT5A, ASIC3, ISLR, DCLRE1C, STOML3, ECM1, LAMP5, MAPK3, ELAVL4, PNMA5, TMEM18, GATA6, TFPI, B3GNT8, PCDHGB3, GMFG, TMPRSS11E, SIGLEC16, PAK3, DEFB1,
CRTAM, GREB1, FHIP2A, KLF1, APOC2, ABCC9, FGL2, COL6A5, CCDC194, CABP4, LIN52, SMIM40, LY6G6D, C19orf67, MAGEA4, CHRNA2, MAL, CXCR6, COXFA4, CROCC2, COX4I1, CYB5R5, RTL5, ZNF511, DHX32,
WDR5B, BSND, LITAFD, CHIT1, SPAM1, TCF21, P2RY13, CSTF2, PRRC2B, PNLIPRP1, COL17A1, DCAKD, PTGDR2, HLA-DQA1, PCDHB13, DRD2, LOC124906010, RAB40AL, PAPOLB, FGF6, VPS18, EDN1, SLC31A1, PDZRN4, SMARCB1,
DNALI1, SLC2A13, PAX2, ADGRG1, SAPCD1, CATSPERH, SLX1A, CARMIL3, OR1I1, PGM5, CSAG1, ZNF492, SI, ANKRD55, ACER2, ZNF556, SLC25A48, TRIM11, GATA3, CCDC187, SPATA22, NLK, MC5R, SLC6A17, GP1BB,
TNFSF15, MRLN, SPAG6, GPBP1L1, DMRTB1, WNT10B, CRYBB2, SCNN1G, LOC124903233, DNAH8, GPR61, SRSF10, RNF222, WFDC1, HSPB9, VSIG10L2, GIP, DKK1, EPSTI1, CBX3, CELA1, SGSM2, SLC2A7, PTGDR, NPC1L1,
HTR3B, APOL1, CSTL1, AIDA, NEFH, OR56A5, CYP1A1, SFXN3, RTL9, AQP1, PRSS54, UBXN10, FSHR, LYST, ACSM1, PPP1R27, ZNF619, BDKRB2, ZNF578, TSNAXIP1, DCAF12L2, SLC4A10, TWNK, FGF7, SLC6A1,
PLD4, TBC1D28, NGB, PRODH2, TMEM235, SOX17, BRD7, HBZ, GALR3, PATE2
